Organism: Homo sapiens
Source: BioGRID ORCS
Library: Avana (CRISPRn, knockout, Cas9)
Format: Pool, negative selection
Genes scored: 17670
Analysis: CERES
Hit criterion: Score.2 (FDR) < 0.05
Study: Meyers RM (2017), PMID 29083409

Hits (1943):
SARS1, TBC1D3C, POLR2L, BUB3, EEF2, SNRPD1, PSMB3, SS18L2, RAN, RPL37, SNRNP200, AIRIM, RPL12, PSMA3, WEE1, DPAGT1, MYC, YRDC, SF3A1, RPL9, DBR1, TXNL4A, DONSON, FARSB, UTP4,
LSM2, PSMD7, DDX49, RPS11, EIF2S1, POLR1C, CHAF1B, RPL23, GINS2, PSMA6, CCT3, KPNB1, NCBP2, PHF5A, EIF3G, SPC24, MMS22L, KIF11, SF3A2, RPL11, RFC3, CDK7, RACK1, RPS20, YARS1,
CDC123, CDK1, POLR3A, WDR18, ANKLE2, WDR82, ESPL1, NDC80, NCAPG, POLR2J, RRM2, SRSF2, POLR2E, PSMB6, COPB1, COPG1, SFPQ, ATP6V0C, XRCC6, POLR3K, MED30, XAB2, PSMD14, CDC45, TOMM22,
CDC20, VPS25, TCP1, SNRPB, TARS1, NARS1, RUVBL1, NIP7, PRPF19, TBC1D3H, NEDD1, HAUS1, RPLP2, LRR1, PLK1, RPL10A, TUBB, CHMP6, CDCA8, SF3B4, POLR3H, UTP15, RPL3, PSMA7, PFDN2,
DNAJC17, PSMA5, EIF3A, TRMT112, CDC27, AARS1, SNRPF, RPL4, POLR2I, RNGTT, ZMAT2, VCP, POLE2, RPS9, RRM1, FAU, BUD31, COPB2, EIF2B3, AFG2B, SOD1, CPSF4, DUT, HYOU1, RPL14,
WDR43, MED8, ETF1, RFC2, INTS11, KARS1, RPP21, CENPW, DDB1, PCNA, RPS13, PUF60, SNRPD2, ZPR1, LYRM4, CHEK1, PRELID1, MAD2L2, DHX37, PSMA1, RCC1, NELFB, SNRPE, SRSF7, RPS25,
INTS6, DYNLRB1, LUC7L3, ARL2, GEMIN5, THAP1, ATP6V1F, TOP2A, MASTL, RPL18, PSMD6, DTYMK, POLR3B, PSMB5, SMU1, EIF3CL, SUPT6H, RABGGTB, XPO1, RPS8, PDCD2, POLD3, SBDS, SF3B5, COPS6,
NACA, RPS6, ATP6V1B2, MCM5, PPWD1, PRPF31, RPA1, RPS29, RPL5, NUP43, OSGEP, CDC16, ATP6V0B, RPL7, SNRPA1, URB1, INTS9, PSMG4, MTBP, PWP2, EIF5, DTL, PDCD11, SF3A3, GTF2B,
HSPA9, RPS15A, MAK16, CENATAC, DAD1, EXOSC8, PDRG1, PSMD4, GRPEL1, RPS28, CDC7, TSR1, DHDDS, RPL27, RPLP0, ELOB, LSM7, GUK1, CCT4, COPA, POLR2B, PRMT5, TIMM10, RABGGTA, MTOR,
HNRNPK, SNAPC1, SLC39A7, PAK1IP1, LSM8, PRPF38B, TUBGCP2, RPL19, RPL32, EIF3E, RPL24, INTS3, RNPC3, NUP93, RPAIN, ECT2, SENP6, DCLRE1B, RBM8A, PSMB4, TAMM41, UBE2M, HINFP, BUB1B, MED11,
ELP6, PRPF8, NOP56, YJU2, DDX56, SAE1, GPN2, CENPK, CAPZB, BIRC5, RIOK1, PSMA2, SRBD1, CARS1, POP5, SSU72, RPP40, CDAN1, ANAPC11, PAFAH1B1, SCAP, H3C15, ROMO1, MCM7, RPAP1,
RBM25, SRSF3, LTO1, SNAPC5, TRRAP, USP5, QARS1, ALG11, PGD, CTCF, POLR2C, ATP1A1, PRPF38A, MDN1, SF1, ACTL6A, UBL5, CDC5L, PCF11, SMC2, COPS5, CPSF1, RPS3, NUDT21, LONP1,
TRNT1, SNRNP25, EIF4A1, WDR75, DDX55, NOP58, THOC7, RPS16, MIS18BP1, U2AF1, RUVBL2, SRP14, SUPT5H, CIAO3, NCAPD3, CRCP, RPA2, CLNS1A, PAM16, TPX2, PRPF6, PMPCB, POLR1A, ZMAT5, SDE2,
U2AF2, TRIAP1, RPP30, KTI12, KRI1, TAF6, H2BC11, GTF3A, CIAO2B, RPL27A, TRAPPC3, GGPS1, HNRNPH1, POLR2D, RPL35, GINS1, UBTF, POLE, HSPE1, EIF3I, NUS1, NIFK, RAD21, PMPCA, RMP64,
HEATR1, CFAP298, YARS2, PSMD3, TINF2, FCF1, RPS19, NOC3L, TXN, HSPA5, FBL, ATP6V1G1, BYSL, SNU13, NAA15, PRMT1, RACGAP1, TRAPPC4, RNMT, RPS27A, RPL18A, RPS24, IMP4, WDR74, LETM1,
COG3, NOL9, RPL36, SYS1, NEDD8, RFT1, MRTO4, UBR4, DPH3, SNW1, RPL7A, RTCB, AURKA, GSPT1, UFD1, CSNK2B, RBM22, NOL10, RPL17, WBP11, EIF3D, PSMD13, DHPS, SMG1, MTREX,
CLTC, PSMC6, RPS12, NSF, NCAPH2, SAP30BP, ZNHIT2, PSMA4, RAD9A, ATP6V1A, DHX8, ALG2, RRS1, TAF1C, RPL31, WNK1, SAP18, USP36, TIMELESS, RSL24D1, NMD3, EIF1AD, ATP2A2, ARMC7, DDX10,
FOXD4, RSL1D1, ELL, POLR2A, MIS18A, ZNF830, MED17, CDC23, CNOT3, MARS1, NOP9, SNAPC2, RBBP6, TBL3, CHAF1A, GTF2A2, CHERP, RRP12, EXOSC10, MRPL21, ISCU, PFDN1, NUP133, NFS1, TBCA,
ALDOA, ARCN1, ANAPC2, RPS3A, SUPV3L1, ILF2, SPOUT1, PMF1, PCBP2, CIAO1, VARS1, NCAPG2, ERH, EIF3B, TANGO6, SF3B1, ANKRD20A2P, PABPC1, NUP85, NXF1, ELP5, EXOSC4, RAE1, SMC4, TBCB,
TMED7, IPO9, RPS18, SEC13, PFDN6, SF3B3, PSMB2, CCNA2, PSMC5, DYNC1H1, GNL2, ZBTB11, WDR77, PSMG2, PCBP1, FEN1, TUBG1, ISY1, SPC25, VHL, CINP, RPL8, NUF2, SLU7, RBBP5,
CSTF1, PDAP1, VPS13D, BUD23, MCM2, CDK9, SEC61A1, NR2C2AP, WDR5, TRAIP, TONSL, LSM3, BRD4, ELP3, DCTN5, RPS14, TOMM40, NOC4L, EIF4A3, RPN1, UTP3, PPP2R1A, SNRPC, CDT1, SBNO1,
CNIH4, SEH1L, WARS1, PGS1, PRC1, SSRP1, NOL6, RBBP8, WDR3, DDX41, PPP1R10, DHX33, CCT2, PELP1, DDX54, SRP54, GINS3, CSE1L, TRAPPC1, HNF1B, TOPBP1, ELP1, PPP4C, ST20-MTHFS, BMS1,
NUP205, EEF1A1, PHB2, POLR2H, CRNKL1, EIF3M, ALG14, SNAPC3, RAD51, UTP20, PCID2, PABPN1, SRSF11, BRIX1, TELO2, INTS5, BRF2, SHQ1, CKAP5, SNRPD3, IPO13, ATP5ME, GPN1, FNTB, TBCC,
NVL, RPE, AK6, EXOSC6, ACTR2, IK, CEP43, WDR12, TUT1, EIF3H, DHX15, CHMP2A, EXOSC2, PELO, TTC4, SF3B2, PPP1R8, IMP3, ACTR8, EPRS1, HNRNPM, XRN2, RPS17, YKT6, MVK,
NOP2, PIK3C3, COPS4, RPL37A, POLR1H, TIMM13, MED28, DCTN6, CUL1, INTS1, PSMC3, DYNC1I2, DMAP1, NOB1, ANAPC4, USP7, KIF23, ECD, SNRNP27, TUBGCP4, CHMP5, WDR7, GTF2E1, PHB1, HDAC3,
CCNH, DNAJC9, SMC3, CACTIN, EIF4E, LSG1, HIRA, UBE2I, SMG5, USPL1, NUDC, TNPO3, NFYC, NOP14, RPN2, SRRM1, NUP88, TUBGCP5, NOP10, SASS6, FIP1L1, CDC6, IARS1, RBM39, GTPBP4,
DDX47, POTEG, SNRPG, CDIPT, MARS2, TTI2, GAPDH, MAT2A, MMS19, DDX42, CWC22, PPA1, OIP5, NUTF2, UPF1, CLP1, RPL26, RBBP4, KRTAP4-2, DDOST, BORA, METTL14, DDX24, ADSL, CHCHD4,
ARIH1, AURKB, ESF1, CTNNBL1, SRP72, TARS2, ERCC2, TTI1, STIL, SYF2, GTF2H4, PKMYT1, HNRNPC, WDR55, ATF4, OSTC, CHORDC1, MPHOSPH10, MCM4, LTV1, POLR1E, ANKRD49, SACM1L, AFG3L2, TMA16,
HAUS5, GRWD1, MRPS21, GNB1L, CDC42, CFLAR, ABCF1, CMTR1, GARS1, EBNA1BP2, RGPD6, KRR1, CEP131, ILF3, MRPL57, TTC27, PSMG1, MED6, BRF1, PRIM1, IARS2, TSLIG3B, PAXBP1, GPS1, POLR2F,
PRELID3B, AFG2A, RPL6, ORC6, HYPK, HARS1, CPSF2, PPP2CA, MOCS3, NAA50, PPAN, CTU2, GPN3, INCENP, NELFA, EEF2KMT, NAE1, WDR46, SNIP1, VPS41, RPS2, RPA3, RPS15, SMN2, RRN3,
CMPK1, FMC1-LUC7L2, HEMK2, POLR3F, PPP1R2, EIF6, EMC3, HMGCS1, EIF5A, CENPN, EFTUD2, NLE1, TIMM44, UBE2D3, KAT8, POLR1F, MNAT1, DDX23, MFN2, POLD1, NPLOC4, MRPL10, FAM86B1, RPL23A, PSMD1,
SRFBP1, ZNHIT3, METTL16, GNL3, PLK4, RPL13, UBA3, TLN1, TOP3A, MFAP1, CENPA, TRAPPC8, URI1, RPP14, CYCS, RARS2, TPR, CSTF3, PSMG3, RPL15, MRPL49, TRIT1, MRPL33, UBA2, NOL7,
PYROXD1, RTRAF, TTC1, CDC40, MTPAP, UBE2N, CDC37, ARF4, MICOS10, KIN, DNAJC11, RAD51D, PI4KA, CUL2, POLA2, METTL1, PES1, MED22, TRAPPC11, RBM28, EP400, ZNF574, EWSR1, RBM19, MRPL4,
TMEM258, SKA3, NHP2, ZNF492, EIF2B2, U2SURP, MRPS6, PTPMT1, PTPN23, PRPF3, TEX10, CHD4, INTS4, HSPD1, TUBGCP3, TSC22D2, PPP1R15B, VPS51, SON, IPO11, GINS4, RRP7A, RPS5, ZNG1B, RBM14,
PLA2G10, TICAM2, SNRNP35, NAPA, POLR1B, NCBP1, NPIPA1, ATP6V1E1, NDC1, YEATS2, TSPYL5, NRF1, BRCA2, CCDC86, GRB2, SYMPK, DDX18, ICE2, NOP16, RPS23, ANAPC15, NAT10, SETD1A, CIAPIN1, GMPPB,
MRPL15, URM1, RPAP2, ZNF676, MRGBP, XPO5, MRPL39, TTF2, MDM2, POLR2K, INS, PSMD11, VPS18, CTDP1, VMA22, TRAPPC5, INTS7, VIRMA, MED4, MCM3AP, SLC7A6OS, RPF2, WDHD1, IPO7, RANGAP1,
DENR, COPE, SNRNP70, TERF2, RUMY2, RBM48, GGTLC2, GET3, MCM6, TAF7, HAUS6, RNPS1, DNM1L, SPCS3, SCFD1, CEP192, EIF4G2, COPZ1, LSM6, ATP5F1E, PSMC2, SART3, SEC63, RBM17, CRKL,
RFC4, STRAP, SRSF10, ATL2, RPL34, PPIL2, CCT8, THOC3, COQ4, 729574, JAZF1, PLRG1, DARS1, DHX16, NRDE2, BOP1, MRPL18, NRBP1, ATP5F1B, EFL1, NOTCH2NLA, ELP2, THOC1, GOLGA6A, MVD,
ACTR1A, RPLP1, KRAS, H2AC20, MAU2, TPI1, BCLAF1, PRPF40A, PRPF4, SNRNP40, GJA3, CRLS1, KRABD5, COX17, OR4F4, CENPP, TICRR, PTPA, ACIN1, ABCE1, COPS3, UBA52, NDUFS5, NDOR1, IFITM2,
MED18, NUP155, UTP23, BANP, XRCC3, SART1, GFER, NMT1, AHCTF1, SUGP1, RPSA, OTOP1, BUD13, MRPS23, NUP214, SARNP, POLR2G, TUBGCP6, OR11H1, DDX11, GOLGA8K, NUP153, TMSB10, AQP7, CYP2A13,
UPF2, BDP1, CENPT, EIF3F, PPA2, HAUS3, SRSF1, MAX, H2BC13, REV3L, MSTO1, USP17L5, ALG1, HAUS8, EEF1G, EIF2B1, NSMCE1, H2BC4, PWP1, CEBPZ, CCT5, COPS8, EXOSC7, H2BC14, POLR3C,
POLR3E, SEC61G, GBF1, HAUS4, NUBP1, TOMM20, NOL8, SEPHS2, POP1, EIF1, AKIRIN2, DDX21, XRCC5, POP7, TTK, PTBP1, ATP5F1C, DCTN2, IFITM3, MTG2, TBCD, PCYT1A, MCMBP, PPP6C, RRP1,
ARGLU1, MED9, HJURP, ERBB2, NBPF3, SNF8, ATP5MF, KCMF1, NHLRC2, FOXA2, AARS2, PKM, PPIL4, PPP1R7, ESS2, ATP5F1D, C19orf53, STRIP1, DDX59, PPP2R3C, ZNF407, PPIH, MRPS34, EIF2B4, MBTPS1,
DDX51, THOC5, LINC03124, KIF18A, TBC1D3B, CCDC174, MRPL12, DDX27, PPIA, ANLN, WTAP, KLHL11, ACTR10, CDK11A, YBX1, ANAPC1, RPS7, FARSA, SINHCAF, PNPT1, FBXO5, AAMP, UQCRH, SRRT, GLE1,
OR4N2, RTTN, EIF4G1, RIOK2, BANF1, RPTOR, MRPS11, SDAD1, NUP62, MRPL14, YJU2B, FARS2, TAF1D, NUCLEOLIN, H2BC6, PSMD2, RNF8, GET1, GTF3C6, MRPL38, GEMIN7, ZC3H18, TSG101, GCN1, GSTT2B,
NFYB, MRPL43, AQR, CLSPN, H2AX, EARS2, HNRNPU, KANSL3, MLST8, RCC1L, MCM3, TPT1, PHF12, UTP18, LARS1, CHCHD1, TRA2B, NDUFAB1, NFE2L2, SMG6, TSEN54, POLR3D, VMP1, SPDL1, PNKP,
ZBTB17, ATR, SERBP1, CWF19L2, SPDYE1, FAM25G, PARS2, HAMP, PHAX, NUP54, KLC2, GMPS, RPL41, AHCY, UBE2L3, STX18, PPARGC1B, NOL12, CADM4, HARS2, MRPS14, ATP6V1D, DIS3, UBAP1, HMGCR,
BCAR1, SNUPN, DNAAF10, VPS33A, RPF1, HMGN2, NSMCE3, METAP2, TGS1, CENPC, EEF1B2, BCAS2, TEDC1, MRPS22, UTP11, DCTN3, TACC3, POLD2, ZFP69B, THG1L, LSM4, TFIP11, PTCD3, PAF1, HSF1,
KRTAP5-7, COP1, TAPT1, AGAP6, HSD17B12, PGAM1, SNAPC4, CPSF3, METTL3, RRP15, NSA2, GFM1, NUP160, MRPL9, CENPH, POU5F1B, STX5, UFM1, DDX20, EMC7, LSM11, USP10, CDK2, CDK4, MED7,
MRPL32, TKT, PPRC1, BCL2L1, MTRNR2L8, SUMO2, MRPS18B, PPIL1, LRPPRC, LCE1C, RNF168, ZNF559, ZWINT, ANAPC5, DDX5, WDR24, PRDM10, BARD1, MRPS7, OR1E2, AP2M1, ELOA3BP, RPL28, MRPL16, NCAPD2,
ARHGEF7, PSME1, RPL38, ORC1, WDR4, RFC5, MRPL41, MRPL45, RAD17, NPAT, ARFRP1, CACNB3, HSPA14, CAP1, NKAPD1, MYBL2, PSMC1, SFSWAP, LAMTOR4, NPEPPS, MYH9, FERMT2, PIK3R4, UQCRFS1, MRPS9,
EXOSC5, EXOSC3, NUP98, GTF2A1, TIMCC, PSMD12, STAT5A, RTF1, XRCC2, RBAK-RBAKDN, MRPL34, TFDP1, OR1D2, NDUFA8, TFRC, LRRC37A3, ADAT2, GEMIN4, SPCS2, MRPS12, ING3, EIF4B, ZCRB1, TUBB8, ALG1L1P,
ATP5PO, COPS2, TSEN2, LRRC37B, ITGAV, NAA25, PPP1R11, ELAC2, SDHD, SCD, SEC62, RHOQ, FDXR, NASP, HSCB, SRRM2, DR1, SEM1, PIAS1, NOLC1, EIF2S2, INTS8, TAF5, DHX9, RHOA,
ZNF816-ZNF321P, TOP1, GAR1, CXXC1, BAP1, PSTK, CBLN1, CSDE1, ZNHIT6, DNAJA3, AATF, CRIPTO, NUDT4, NUCB1, CFD, ZNF207, MRPL54, PPIE, MRPL55, ZNF468, SUPT16H, EXOSC1, QRSL1, ARPC4, ZNG1C,
KIF2C, VMA12, PSD4, GEMIN6, PLGLB2, OR4K1, CCND3, LENG8, MRPS5, CDCA3, TRIM49C, ZC3H8, MRPS10, GRSF1, PSMB1, TOE1, ADRM1, TADA2A, SDHC, DOHH, EXOC4, POLG2, SRF, SKA1, CEACAM6,
DLG5, WDR1, RBMXL1, SPATA31A6, MRPL28, TFB2M, NCOA4, DPPA5, PFDN5, SRSF6, VARS2, RMI1, LPA, SIN3A, MRPL27, RAC1, MRPL13, COX7C, TAF8, EIF2B5, WWTR1, ACTR6, TUBE1, TADA3, COX15,
CYC1, RPL36AL, SPDYE2, E4F1, OPA1, PFN1, AP2S1, PSMB7, MED10, ACTG1, NUBP2, SLC25A3, SARS2, MST1, PREB, PARN, RPL17-C18orf32, NDUFB6, MRPS31, DDX1, KAT5, NDUFB4, TARDBP, SRP68, GTF3C1,
MRPS35, CPNE7, ZNG1E, KNL1, NDUFAF8, DLG1, INO80, ABHD11, YME1L1, GTF2F2, H2BC15, WDR25, H3C13, USP8, NUP107, UQCRC1, RINT1, PTCD1, METTL17, PDCD6, CHMP4B, CDK6, CSNK1A1, UQCRC2, PPY,
ALYREF, ZW10, ZBTB35, OR5K2, KIF18B, COG4, RCL1, FTSJ3, SURF6, TNNT2, EPC2, CCT6A, MRM2, HOXD13, CEP135, ARGFX, RPS19BP1, CENPE, EPN3, NAA35, EXOC3, MRPL53, DOLK, SLC33A1, CCDC59,
MRPS18A, EMC1, ATP5PB, TSEN34, MYADM, DDX52, YEATS4, TUBA1C, CDC73, RAC3, SRPRB, RAB7A, SLC35B1, NOP53, NOPCHAP1, AGAP5, CCND1, GTF3C2, NUP35, SDHAF2, MRPL36, RPL7L1, FOXL2, MRPS24, SLC25A26,
PPP4R2, DET1, TPRKB, MED20, TERF1, NPIPA5, LARS2, E2F6, NAA20, CEP68, PTK2, INTS14, FASN, ARHGAP11B, H2AC4, SUCO, ABT1, TIMM29, NPM1, UXS1, GTF3C5, POLE3, SMG7, SLX9, HLA-C,
SGF29, DNTTIP2, PET117, ISG20L2, FNBP4, TAF10, SEC16A, C9orf78, DYNLL1, PRORP, UBQLN4, YY1, LSM5, SKP2, UBR5, HMGA1, ACTB, PIK3CA, RPUSD4, GOLGA6L10, OR1J1, GOLGA6L1, HGS, MEPCE, PYM1,
BUB1, MRPL23, TIMM22, ITGB5, NCAPH, DHX36, SLC25A10, ZCCHC9, MIOS, ISCA2, MRPL2, NDUFS2, CYS1, HAPSTR1, ANAPC13, MRPL37, PDE4DIP, OLFML3, TAF2, LIG3, ABCB10, PNN, NDUFA11, THOC6, MRPS16,
DPY19L2, GPR179, USF2, MDM4, ENO1, NOM1, NFRKB, RARRES2, MAPRE1, SETDB1, REXO2, GABPA, TIPIN, BRK1, MYBBP1A, CHMP7, FXN, RNF20, NDUFB7, NELFE, MAD2L1, GATAD2A, MYO1H, TSSK4, PRRC2A,
PEDS1-UBE2V1, GTF3C4, TXNL4B, CTPS1, PPIAL4D, FGF10, COX5A, PDPK1, KRT10, CPAMD8, MRPL20, GTF2H1, FRG2, TFAM, COG2, HNRNPL, MAGOH, LAMTOR3, GTF2H2C, CPSF6, SRCAP, CNOT1, METAP1, DDX6, HUS1,
EPOP, BCL9, SULT1E1, KMT2D, AHCYL1, OR2T5, DDA1, AP1M1, SSBP3, CRAMP1, RBX1, COASY, GOSR2, NOC2L, TUBB3, ZNF511, TAF1B, RAD51C, ATRIP, NCKAP1, DNAJC8, SMNDC1, HEATR3, SDC1, KXD1,
CNN2, ZNF317, PDCD6IP, MIMS1, KATNB1, INTS12, PRAMEF6, PSMD8, MED26, GLMN, BPNT1, MEX3A, SPRR2G, RTF2, ZNF133, AURKAIP1, MKRN1, CCNB1, ZNF442, DPM2, UQCR10, NBPF11, FDPS, RIC1, TNFRSF8,
PRP4K, UBC, PEF1, GOLGA6L6, ITGB7, EGLN2, RPL30, CCNL1, SAMM50, PALM2AKAP2, PSMC4, H2AZ1, LARP4, MAFK, ZNF335, LST1, ACTR1B, EXOC1, PALB2, GPX4, DCPS, COA7, BEND3, TEPSIN, VPS28,
UNC45A, CYB5R4, PPM1E, MTRNR2L1, CCAR1, TIMM9, PFDN4, HDAC4, MSRB1, KRTAP10-9, LTB4R2, GTF2E2, DAP3, SKP1, UBA5, OR2T3, MRPS30, ZNF236, STIMATE-MUSTN1, DNAJC19, URB2, NAF1, DDX46, CENPF, CFL1,
FASTKD5, GAK, DCAF4, ZFR, GALP, ODAD1, MRPS26, POP4, STRN, SYT15, DSN1, SOD2, CBX1, ZRANB2, SLC2A1, WBP1, NOS1AP, AAAS, ACOT12, NBEAL1, HSP90B1, PPM1D, ZFAND5, USP17L12, FNTA,
PRODH, CFDP1, TWF1, ZNF253, TFAP4, ZFC3H1, POLQ, RANBP2, STON1-GTF2A1L, HMGB1, ATP5PF, SPRTN, NDUFA6, POT1, SCRT1, ACLY, RNF4, CPOX, CRK, DRG1, MED19, SLC35G3, HAX1, PIGS, TMED8,
ZNF284, CHTF8, GPATCH1, OR7A17, GSDMA, GOLGA8M, TSFM, NIPBL, CCDC25, COX19, KRTAP5-9, INTS10, MRPL17, ATP5F1A, COX6C, GOLGA6B, TGIF2-RAB5IF, NFKBIE, KIF20B, KRTAP4-7, KIFC2, MRPS25, TMEM130, SF3B6, CTR9,
TEAD4, OST4, FAF2, ARL4D, CLK2, SLC16A5, GYS1, SLC35G6, PIGB, NDUFB8, TUSC3, UBE2Z, RCOR1, AREL1, DNMT1, TBP, ATP5MG, LAMTOR2, PDS5A, EXOC8, RPS27, YAE1, TSSK3, UROD, PRKRA,
PIGO, YPEL1, OR2T29, CCNK, CPAP, PPL, PMVK, ILK, ATP6V1C1, ATXN7L3, ATG2A, TWNK, UBXN4, POLRMT, RBM4, BRCA1, LIMS1, FBLIM1, SMG8, CARM1, BLTP2, STARD7, STT3B, TUBA4A, MRPS27,
EIF3J, CEP152, WDR83OS, SLC1A5, PPAT, COX5B, FAM32A, UBE2J2, SKAP1, CBLL1, RNF14, TIMM23, DHODH, IQGAP3, FECH, CCP110, SSB, TP53RK, NDUFB10, STT3A, WDR54, MLX, DCTN4, SPTSSA, MZF1,
CEP85, DPH2, RICTOR, PTAR1, ZACN, PRKRIP1, SMAGP, ELMO2, CCNC, CYFIP1, TMX2, SFR1, PRX, MRE11, TMEM184A, CRYGC, NUFIP1, VPS37A, ETFB, LINC02875, CFAP20, KRT6A, TULP1, KDM2A, CUL7,
DIMT1, TCERG1, GPI, ZNF506, MRPL50, YPEL5, DDX19A, UFL1, TRMT10C, CHMP1A, IMPDH2, ATP1B3, TSPYL1, CHLSN, OR7G2, RDM1, ICE1, SIGLEC14, POGZ, OR7A10, ATP5MC1, MOK, ABHD17A, ELP4, SLC7A5,
TOMM70, MRPL3, MTX2, AKT2, TVP23C, ORC5, ANKRD36, INTS2, TRMT5, LSM10, CCDC43, UNC50, KRTAP15-1, NPM3, H2AC14, ZNF254, SPATA31G1, ORC4

Screen: Cell-essential genes in A-549
To identify gene hits at an FDR < 0.05, ORCS estimated FDRs for the CERES Avana dataset using customized gold-standard positive and negative sets of genes. The custom positive set included genes essential in at least 90% of cell lines in both the CERES Avana dataset (PMID:29083409) and the 10 lines included in Bertomeu et al. (PMID:29038160). The custom negative set included genes essential in zero cell lines from one of the two datasets and in <=10% of the other dataset.
Cells: A-549 (Lung Cancer Cell Line)
Setup: Timecourse, 21 Days
Phenotype: cell proliferation
